Organism: Homo sapiens
Source: Harmonizome dataset Carcinogenome Chemical Perturbation Carcinogenicity Signatures
Set type: small molecule perturbation
Association: gene-small molecule perturbation associations by differential expression of gene following small molecule perturbation
Measurement: gene expression by L1000 assay

Increased expression (32):
BZW2 MYLK MNAT1 PPARG NOTCH1 CHEK2 P4HTM CSK RELB GATA3 KCNK1 BIRC2 NOL3 SLC75A1 TEX10 MAPKAPK5 PTGS2 SOCS2 DYNLT3 PHF2 STC1 SMAD3 PLTP PLOD3 MSMB
ACTG2 GPN3 VPS28 EPHA3 MYL3 TRH RFXANK

Decreased expression (28):
CDKN1B, ENOPH1, IARS2, ST6GALNAC2, CD320, HMG20B, CRK, TARBP1, EIF5, CTNND1, LYPLA1, GNA11, PCNA, GNAS, ATP6V1D, ALDH7A1, ERC2, PLEKHJ1, SUPV3L1, TNFRSF17, POU2AF1, HOPX, MZB1, ITGB1BP1, CCL3L3,
MAT2B, GAPDHS, DCK

Set: CRCGN011_HEPG2_24H:B17
phenylephrine 2.55 um perturbation at 24 h in HEPG2 (Carcinogenome)
